Organism: Homo sapiens
Source: Harmonizome dataset Tahoe Therapeutics Tahoe 100M Perturbation Atlas
Set type: drug perturbation
Association: gene-drug perturbation associations by differential expression of gene following drug perturbation
Measurement: gene expression by RNA-seq

Increased expression (100):
HNRNPA2B1, LOC112694756, SLIT2, HNRNPA1, RPL3, ZNF608, SRRM2, USP9X, CABIN1, NONO, PTTG1IP, DIDO1, UBR5, HNRNPU, NEBL, RPL11, HNRNPH1, RERE, EEF2, STAT1, SRSF4, FMNL2, HSPA8, UBR4, KDM3A,
CTNNA2, ZFAND3, ATP11A, HNRNPA3, ADAR, VCL, EEF1A1, SMYD3, DDX41, PIAS2, NUMA1, FUS, EIF4A2, TMSB10, SOX4, DBN1, RPS21, OSBPL10, CNN2, CELF2, TPI1, EWSR1, RAD21, ARID1B, PUM1,
PRRC2A, CACNB4, RCC1, UBA1, GNPDA1, SON, USP22, RNASE12, BTAF1, RALY, NOLC1, NR4A3, YBX1, YEATS2, ANKRD11, FOXO3, MYH9, DHX15, MACF1, DDX42, PRRC2B, DSCAM, DENND5A, RPL37, FAT1,
TBCD, SHROOM3, WLS, PLCG1, CHD7, SMC1A, MAD1L1, DDX39B, CTDP1, RPS9, MPRIP, TENM3, SPTAN1, RPS4X, DDX3X, KMT2D, CEP250, PLEC, CCNY, OGA, PPP6R3, DST, SUN1, CAMTA1, HNRNPD

Decreased expression (100):
- GAPDH (glyceraldehyde-3-phosphate dehydrogenase)
- ERBB4 (erb-b2 receptor tyrosine kinase 4)
- SCD (stearoyl-CoA desaturase)
- HSP90AA1 (heat shock protein 90 alpha family class A member 1)
- HSP90B1 (heat shock protein 90 beta family member 1)
- ERO1A (endoplasmic reticulum oxidoreductase 1 alpha)
- P4HA1 (prolyl 4-hydroxylase subunit alpha 1)
- HSPA5 (heat shock protein family A (Hsp70) member 5)
- CADM2 (cell adhesion molecule 2)
- GNAS (GNAS complex locus)
- PDIA3 (protein disulfide isomerase family A member 3)
- GOLGA4 (golgin A4)
- TOX (thymocyte selection associated high mobility group box)
- SMCHD1 (structural maintenance of chromosomes flexible hinge domain containing 1)
- ZFP36L1 (ZFP36 like 1 zinc finger CCCH-type)
- PNISR (PNN interacting serine and arginine rich protein)
- PABPC1 (poly(A) binding protein cytoplasmic 1)
- VMP1 (vacuole membrane protein 1)
- P4HB (prolyl 4-hydroxylase subunit beta)
- MBNL1 (muscleblind like splicing regulator 1)
- ANKRD12 (ankyrin repeat domain 12)
- COL5A2 (collagen type V alpha 2 chain)
- DEK (DEK proto-oncogene)
- EIF2S3 (eukaryotic translation initiation factor 2 subunit gamma)
- ARID4B (AT-rich interaction domain 4B)
- HMGB1 (high mobility group box 1)
- TAF1D (TATA-box binding protein associated factor, RNA polymerase I subunit D)
- KIF5B (kinesin family member 5B)
- NUCKS1 (nuclear casein kinase and cyclin dependent kinase substrate 1)
- ASH1L (ASH1 like histone lysine methyltransferase)
- RPS2 (ribosomal protein S2)
- TANC2 (tetratricopeptide repeat, ankyrin repeat and coiled-coil containing 2)
- RSF1 (remodeling and spacing factor 1)
- PRKRIP1 (PRKR interacting protein 1)
- GBE1 (1,4-alpha-glucan branching enzyme 1)
- BMPR2 (bone morphogenetic protein receptor type 2)
- TLK1 (tousled like kinase 1)
- BRWD1 (bromodomain and WD repeat domain containing 1)
- SYNE2 (spectrin repeat containing nuclear envelope protein 2)
- NOP58 (NOP58 ribonucleoprotein)
- CTNNA3 (catenin alpha 3)
- R3HDM1 (R3H domain containing 1)
- RAD51B (RAD51 paralog B)
- SCAF11 (SR-related CTD associated factor 11)
- MAP4 (microtubule associated protein 4)
- CDH18 (cadherin 18)
- SRSF11 (serine and arginine rich splicing factor 11)
- CDK13 (cyclin dependent kinase 13)
- RTN4 (reticulon 4)
- KDM2A (lysine demethylase 2A)
- PTBP3 (polypyrimidine tract binding protein 3)
- TUT4 (terminal uridylyl transferase 4)
- AGTPBP1 (ATP/GTP binding carboxypeptidase 1)
- COG5 (component of oligomeric golgi complex 5)
- FCHSD2 (FCH and double SH3 domains 2)
- VEGFC (vascular endothelial growth factor C)
- BCAS3 (BCAS3 microtubule associated cell migration factor)
- CEP350 (centrosomal protein 350)
- LMAN1 (lectin, mannose binding 1)
- ZNF638 (zinc finger protein 638)
- ZCCHC7 (zinc finger CCHC-type containing 7)
- RPLP1 (ribosomal protein lateral stalk subunit P1)
- VDAC1 (voltage dependent anion channel 1)
- ANKRD17 (ankyrin repeat domain 17)
- ROCK1 (Rho associated coiled-coil containing protein kinase 1)
- STAU1 (staufen double-stranded RNA binding protein 1)
- ARFGEF1 (ARF guanine nucleotide exchange factor 1)
- SMC4 (structural maintenance of chromosomes 4)
- PGAP1 (post-GPI attachment to proteins inositol deacylase 1)
- EIF3A (eukaryotic translation initiation factor 3 subunit A)
- PPP1CC (protein phosphatase 1 catalytic subunit gamma)
- MAP4K5 (mitogen-activated protein kinase kinase kinase kinase 5)
- MBD5 (methyl-CpG binding domain protein 5)
- TCF12 (transcription factor 12)
- UBA6 (ubiquitin like modifier activating enzyme 6)
- GRID2 (glutamate ionotropic receptor delta type subunit 2)
- TOP2A (DNA topoisomerase II alpha)
- CAMKMT (calmodulin-lysine N-methyltransferase)
- TTC3 (tetratricopeptide repeat domain 3)
- WASF2 (WASP family member 2)
- ALDH7A1 (aldehyde dehydrogenase 7 family member A1)
- PIK3C2A (phosphatidylinositol-4-phosphate 3-kinase catalytic subunit type 2 alpha)
- NBEAL1 (neurobeachin like 1)
- SRP54 (signal recognition particle 54)
- RPS8 (ribosomal protein S8)
- PAFAH1B1 (platelet activating factor acetylhydrolase 1b regulatory subunit 1)
- ASCC3 (activating signal cointegrator 1 complex subunit 3)
- ZNF292 (zinc finger protein 292)
- PRKCI (protein kinase C iota)
- NPEPPS (aminopeptidase puromycin sensitive)
- RALGAPA1 (Ral GTPase activating protein catalytic subunit alpha 1)
- HIP1 (huntingtin interacting protein 1)
- PAN3 (poly(A) specific ribonuclease subunit PAN3)
- AGO3 (argonaute RISC catalytic component 3)
- ZMYM4 (zinc finger MYM-type containing 4)
- FTL (ferritin light chain)
- XRN1 (5'-3' exoribonuclease 1)
- MEMO1 (mediator of cell motility 1)
- HILPDA (hypoxia inducible lipid droplet associated)
- RPS12 (ribosomal protein S12)

Gene set: Fumaric acid_C-33 A
Fumaric acid perturbation in C-33 A cell line (Tahoe Therapeutics)
